Organism: Homo sapiens
Source: Harmonizome dataset DeepCoverMOA Drug Mechanisms of Action
Set type: drug perturbation
Association: gene-small molecule associations by differential expression of gene following small molecule perturbation
Measurement: protein expression by mass spectrometry

High expression (100):
- FTL (ferritin light chain)
- CYP51A1 (cytochrome P450 family 51 subfamily A member 1)
- APOB (apolipoprotein B)
- HMOX1 (heme oxygenase 1)
- MAP3K1 (mitogen-activated protein kinase kinase kinase 1)
- TSPAN3 (tetraspanin 3)
- HMGCS1 (3-hydroxy-3-methylglutaryl-CoA synthase 1)
- CYP4F11 (cytochrome P450 family 4 subfamily F member 11)
- FTH1 (ferritin heavy chain 1)
- IDI1 (isopentenyl-diphosphate delta isomerase 1)
- LYPD3 (LY6/PLAUR domain containing 3)
- IFITM3 (interferon induced transmembrane protein 3)
- FDFT1 (farnesyl-diphosphate farnesyltransferase 1)
- PAH (phenylalanine hydroxylase)
- JAG1 (jagged canonical Notch ligand 1)
- CD63 (CD63 molecule)
- CYBA (cytochrome b-245 alpha chain)
- TTC39A (tetratricopeptide repeat domain 39A)
- PLAUR (plasminogen activator, urokinase receptor)
- RNF220 (ring finger protein 220)
- TGFB1 (transforming growth factor beta 1)
- INPP5J (inositol polyphosphate-5-phosphatase J)
- ALAS1 (5'-aminolevulinate synthase 1)
- TNFRSF10D (TNF receptor superfamily member 10d)
- SPRY4 (sprouty RTK signaling antagonist 4)
- SQLE (squalene epoxidase)
- TNFRSF21 (TNF receptor superfamily member 21)
- MAGEA6 (MAGE family member A6)
- MSMO1 (methylsterol monooxygenase 1)
- WDR20 (WD repeat domain 20)
- NCOA4 (nuclear receptor coactivator 4)
- DUSP4 (dual specificity phosphatase 4)
- SDCBP (syndecan binding protein)
- ACSS2 (acyl-CoA synthetase short chain family member 2)
- ETS2 (ETS proto-oncogene 2, transcription factor)
- LRP10 (LDL receptor related protein 10)
- PANK3 (pantothenate kinase 3)
- CLN3 (CLN3 lysosomal/endosomal transmembrane protein, battenin)
- TM7SF3 (transmembrane 7 superfamily member 3)
- YY1AP1 (YY1 associated protein 1)
- DHCR7 (7-dehydrocholesterol reductase)
- DUSP6 (dual specificity phosphatase 6)
- TNS2 (tensin 2)
- HSD17B7 (hydroxysteroid 17-beta dehydrogenase 7)
- TIMP1 (TIMP metallopeptidase inhibitor 1)
- SERPINI1 (serpin family I member 1)
- IGSF8 (immunoglobulin superfamily member 8)
- JUNB (JunB proto-oncogene, AP-1 transcription factor subunit)
- CDCP1 (CUB domain containing protein 1)
- PHLDA2 (pleckstrin homology like domain family A member 2)
- EGR1 (early growth response 1)
- IFRD1 (interferon related developmental regulator 1)
- SCD (stearoyl-CoA desaturase)
- NDFIP2 (Nedd4 family interacting protein 2)
- MCL1 (MCL1 apoptosis regulator, BCL2 family member)
- NAB2 (NGFI-A binding protein 2)
- AEN (apoptosis enhancing nuclease)
- SERINC1 (serine incorporator 1)
- BHLHA15 (basic helix-loop-helix family member a15)
- ADAM19 (ADAM metallopeptidase domain 19)
- GCLC (glutamate-cysteine ligase catalytic subunit)
- RNF145 (ring finger protein 145)
- AMOT (angiomotin)
- SQSTM1 (sequestosome 1)
- NPC1 (NPC intracellular cholesterol transporter 1)
- GAS6 (growth arrest specific 6)
- FADS1 (fatty acid desaturase 1)
- SEC24D (SEC24 homolog D, COPII component)
- MVK (mevalonate kinase)
- TMEM185B (transmembrane protein 185B)
- ZRANB1 (zinc finger RANBP2-type containing 1)
- ACAT2 (acetyl-CoA acetyltransferase 2)
- DHCR24 (24-dehydrocholesterol reductase)
- PANK1 (pantothenate kinase 1)
- GCLM (glutamate-cysteine ligase modifier subunit)
- CBLB (Cbl proto-oncogene B)
- SRXN1 (sulfiredoxin 1)
- TSPYL2 (TSPY like 2)
- MVD (mevalonate diphosphate decarboxylase)
- SERPINB8 (serpin family B member 8)
- WSB1 (WD repeat and SOCS box containing 1)
- SMTN (smoothelin)
- CORO2B (coronin 2B)
- ODC1 (ornithine decarboxylase 1)
- ALDOC (aldolase, fructose-bisphosphate C)
- ARHGEF39 (Rho guanine nucleotide exchange factor 39)
- DPY30 (dpy-30 histone methyltransferase complex regulatory subunit)
- RNF149 (ring finger protein 149)
- DKK1 (dickkopf Wnt signaling pathway inhibitor 1)
- TNFRSF10B (TNF receptor superfamily member 10b)
- RESF1 (retroelement silencing factor 1)
- IFI30 (IFI30 lysosomal thiol reductase)
- GCH1 (GTP cyclohydrolase 1)
- PPP1R15B (protein phosphatase 1 regulatory subunit 15B)
- NQO1 (NAD(P)H quinone dehydrogenase 1)
- ARL4A (ARF like GTPase 4A)
- LDLR (low density lipoprotein receptor)
- BCAR3 (BCAR3 adaptor protein, NSP family member)
- CLDN3 (claudin 3)
- ANKH (ANKH inorganic pyrophosphate transport regulator)

Low expression (99):
- JUN (Jun proto-oncogene, AP-1 transcription factor subunit)
- DIPK1B (divergent protein kinase domain 1B)
- PRXL2B (peroxiredoxin like 2B)
- ASTE1 (asteroid structure-specific endonuclease 1)
- ELF3 (E74 like ETS transcription factor 3)
- AZGP1 (alpha-2-glycoprotein 1, zinc-binding)
- ALG3 (ALG3 alpha-1,3- mannosyltransferase)
- TEC (tec protein tyrosine kinase)
- AUNIP (aurora kinase A and ninein interacting protein)
- DHRS3 (dehydrogenase/reductase 3)
- CROCC2 (ciliary rootlet coiled-coil, rootletin family member 2)
- ALDH3B1 (aldehyde dehydrogenase 3 family member B1)
- SMPD1 (sphingomyelin phosphodiesterase 1)
- LRP11 (LDL receptor related protein 11)
- KLF10 (KLF transcription factor 10)
- ALG10B (ALG10 alpha-1,2-glucosyltransferase B)
- HPX (hemopexin)
- F3 (coagulation factor III, tissue factor)
- BCAM (basal cell adhesion molecule (Lutheran blood group))
- BBS9 (Bardet-Biedl syndrome 9)
- ADAM21 (ADAM metallopeptidase domain 21)
- PRXL2C (peroxiredoxin like 2C)
- ABLIM2 (actin binding LIM protein family member 2)
- ENDOG (endonuclease G)
- AGAP1 (ArfGAP with GTPase domain, ankyrin repeat and PH domain 1)
- HAS3 (hyaluronan synthase 3)
- PRAME (PRAME nuclear receptor transcriptional regulator)
- EFCAB14 (EF-hand calcium binding domain 14)
- SAMD4A (sterile alpha motif domain containing 4A)
- NEK3 (NIMA related kinase 3)
- STOML1 (stomatin like 1)
- CPA4 (carboxypeptidase A4)
- GPR179 (G protein-coupled receptor 179)
- PPTC7 (protein phosphatase targeting COQ7)
- ALDH1A3 (aldehyde dehydrogenase 1 family member A3)
- ANKRD39 (ankyrin repeat domain 39)
- MSLN (mesothelin)
- FGFBP1 (fibroblast growth factor binding protein 1)
- SYBU (syntabulin)
- DCLRE1B (DNA cross-link repair 1B)
- WASHC3 (WASH complex subunit 3)
- CYB5D2 (cytochrome b5 domain containing 2)
- MOSPD2 (motile sperm domain containing 2)
- CEP85L (centrosomal protein 85L)
- MMP14 (matrix metallopeptidase 14)
- HMGCR (3-hydroxy-3-methylglutaryl-CoA reductase)
- KBTBD6 (kelch repeat and BTB domain containing 6)
- NME4 (NME/NM23 nucleoside diphosphate kinase 4)
- LIPT1 (lipoyltransferase 1)
- SLC39A8 (solute carrier family 39 member 8)
- ARL4C (ARF like GTPase 4C)
- FRAS1 (Fraser extracellular matrix complex subunit 1)
- H2BC26 (H2B clustered histone 26)
- UNC93B1 (unc-93B1 regulator of TLR signaling)
- TNS3 (tensin 3)
- COL12A1 (collagen type XII alpha 1 chain)
- GLRX5 (glutaredoxin 5)
- INPP4B (inositol polyphosphate-4-phosphatase type II B)
- ALDH1A1 (aldehyde dehydrogenase 1 family member A1)
- DEDD2 (death effector domain containing 2)
- CRPPA (CDP-L-ribitol pyrophosphorylase A)
- GRTP1 (growth hormone regulated TBC protein 1)
- TNKS2 (tankyrase 2)
- TMEM40 (transmembrane protein 40)
- SEMA6B (semaphorin 6B)
- NR1D2 (nuclear receptor subfamily 1 group D member 2)
- ZNF165 (zinc finger protein 165)
- KALRN (kalirin RhoGEF kinase)
- PKHD1L1 (PKHD1 like 1)
- ARID5B (AT-rich interaction domain 5B)
- MKX (mohawk homeobox)
- RBFA (ribosome binding factor A)
- DDX46 (DEAD-box helicase 46)
- TMEM131L (transmembrane 131 like)
- PALB2 (partner and localizer of BRCA2)
- POFUT3 (protein O-fucosyltransferase 3)
- SEMA7A (semaphorin 7A (JohnMiltonHagen blood group))
- CACNA2D2 (calcium voltage-gated channel auxiliary subunit alpha2delta 2)
- LTBP3 (latent transforming growth factor beta binding protein 3)
- YPEL5 (yippee like 5)
- LTBP4 (latent transforming growth factor beta binding protein 4)
- COX19 (cytochrome c oxidase assembly factor COX19)
- MKRN3 (makorin ring finger protein 3)
- HAL (histidine ammonia-lyase)
- FRY (FRY microtubule binding protein)
- ATG14 (autophagy related 14)
- OGFOD2 (2-oxoglutarate and iron dependent oxygenase domain containing 2)
- COBL (cordon-bleu WH2 repeat protein)
- MTUS1 (microtubule associated scaffold protein 1)
- SLC38A12 (solute carrier family 38 member 12)
- COL6A6 (collagen type VI alpha 6 chain)
- RBM41 (RNA binding motif protein 41)
- SDC4 (syndecan 4)
- KMT2B (lysine methyltransferase 2B)
- CDC45 (cell division cycle 45)
- ANKRD16 (ankyrin repeat domain 16)
- CYBC1 (cytochrome b-245 chaperone 1)
- EVL (Enah/Vasp-like)
- ARG2 (arginase 2)

Set: Ibrutinib1
Link: https://pubchem.ncbi.nlm.nih.gov/compound/16126651
